Organism: Mus musculus
Source: Enrichr library RNAseq Automatic GEO Signatures Mouse
Set type: genes differentially expressed between conditions of a GEO RNA-seq study

Up-regulated or higher (250):
4930426L09Rik Abca6 Abcc9 Abi3bp Acaca Ace Acp3 Acta2 Actg2 Adamts12 Adamts14 Adamtsl1 Adarb1 Adgra2 Adgre5 Alas2 Ankrd1 Anln Aoah Aox3 Apln Apold1 Arhgap17 Arhgap35 Arhgef10l
Armcx2 Atp1b2 Bbs7 Bgn Bmp6 Bms1 Bpifc Brsk1 C3 Ca12 Camk2b Ccdc85c Ccn1 Cd248 Cd24a Cdc42ep1 Celsr1 Celsr2 Cemip2 Cftr Chd9 Chka Chsy1 Cluh Col16a1
Col18a1 Col1a1 Col1a2 Col6a1 Col6a2 Coro2b Crispld2 Cttnbp2 Cyb5rl Cyp1b1 Cyp51 Dagla Dchs1 Dclre1b Dctd Dennd5b Deptor Dpp6 Egfl6 Ehhadh Elf3 Elovl6 Emilin3 Eml1 Enc1
Ephb2 Fam110a Fam110c Fasn Fbxw5 Fos Fosb Foxj1 Fzd4 Gas6 Gdpgp1 Gm13453 Gm6641 Gpam Gpihbp1 Gpm6a Gypc Heg1 Hhip Hyi Id1 Igfbp3 Igfbp5 IL1F9 Il1rl1
Irag1 Irs2 Jade2 Jag1 Kcnb1 Kcnc2 Kcnc3 Kcnq1 Kctd5 Klf3 Klf4 Lbr Ldb2 Loxl1 Loxl2 Lratd2 Lrp3 Lrrc3 Ltbp1 Ltbp4 Mafb Mal Mapk4 Mcoln3 Mecom
Mfsd6l Mrpl9 Mthfd1 Mycn Myh11 Myl9 Mylk Myo19 Nbea Nfix Nfkb1 Myc Notch1 Npas4 Nr2c1 Nr4a3 Nrp2 Nsg1 Ntrk2 Olfml2a P2rx7 P2ry2 Padi1 Pcdh1 Pcdh17
Pctp Pcyt1b Pear1 Pfkfb2 Pgbd5 Pgcka1 Phlda1 Pitpnm3 Plekhb1 Plekhg3 Plekhg5 Pmvk Pofut1 Postn Ppp1r12a Ppp2r1b Prag1 Prap1 Prf1 Prrc2b Ptpn18 Ptpn22 Pycard Rab39b Rad18
Rapgefl1 Rasd1 Raver1 Rbpms2 Reln Rhbdl2 Rnd3 Zfp36 Rnf149 Rnf169 Robo2 Ror2 RP23-220F20.2 Rtl5 Scn1b Scn7a Serpinb5 Serpinb8 Sertad4 Sestd1 Setdb1 Sh3bp5 Sh3pxd2b Sh3rf1 Six4
Slc16a11 Smad9 Snca Sncaip Snph Snx18 Acat2 Sox18 Sparcl1 Spry2 Sptb Srf Srpx2 Stil Ston1 Sycn Synrg Tacstd2 Tagln Tent5c Tgfb1i1 Thbs1 Tigd2 Tlnrd1 Tmem45b
Tmie Tmod2 Tmprss6 Tnc Tnfaip3 Tnfrsf13b Tpm2 Traf3ip2 Trak1 Trpc3 Trpv4 Tshz1 Ttll4 Tub Twf1 Urah Usp3 Vash1 Vsig10l Vwa1 Wiz Zfp516 Zfp668 Zfp703 Zfp704

Down-regulated or lower (250):
Efs, Rwdd1, Yif1a, Pals2, C1galt1, Cfdp1, Alkbh2, Zfp758, Camta1, Mdfi, Eif2d, Mat2b, Glt8d1, H2bc21, Rcc1l, Tsc22d1, Creb3l1, Fahd1, Immp1l, Bcl3, Hmox1, Actr6, Srprb, Mmgt1, Cops2,
Golt1b, Uts2r, Ube2a, Ankrd12, Eif2s1, Srp19, Ceacam11, Lig3, Ier3ip1, Lrif1, Psap, Hmgn5, Sema6c, Vezt, Hdac6, Efna1, Hspe1, Mus81, Edem1, Pdia4, Zdhhc14, Commd6, Impa2, mt-Nd4, Mill2,
Creb3, Smarce1-ps1, GM15440, Rsad2, Tmem167, Dcaf4, Hspa13, Gm3029, Sycp2, Zfp976, Calm1, Fbxo32, Tmem165, Lgi2, Ptges3, Plp2, Adhfe1, 1110004F10Rik, Ptpn2, Taf1b, Prl7a2, Slc25a42, Adprm, Fa2h, Il1r2,
Sri, Rcsd1, Tbc1d15, Megf11, Gm4631, Tarm1, BC049762, Eif4e, Fbxo10, Glmp, Gadd45b, Cdkn2d, Klk1b1, Thumpd1, F11, Mgat4a, Rnft1, Atad1, Zfand2a, Spsb3, B3galnt2, Nol8, Bhlhe40, Acp7, RP23-296K6.1,
Ceacam12, Gm13033, Cbx3, Dkk1, Gch1, 2810047C21Rik1, Phldb3, Rsph3b, Gdpd4, Gm6967, Scnn1b, Klhdc1, Abcg1, Ogfod2, Nudt18, St8sia2, Shisa6, Ormdl1, Ctnnbl1, Tdp2, Chpf2, Aldh3b2, Nrg4, Cdkl2, Haus3,
Yme1l1, Taf7l, Itih6, Fer, Ppp1r3f, Ralgps2, Sar1a, Ccl27al, Thbs2, Fbln7, Commd8, Htatip2, Dnase2a, Nat9, Gpr108, mt-Co3, Mmp12, Mme, Nxph4, Hspbap1, Gm3604, Zswim7, Zfp825, Pex11a, 2610524H06Rik, mt-Atp8,
Mospd1, Dnase1l3, Vhl, mt-Nd2, Cyp2u1, Tfb1m, Ighd, Lyrm1, Hilpda, Gm28438, Igsf8, Uxs1, Ubxn4, Cript, B4galt7, Vps35l, Pld1, 1700067K01Rik, mt-Nd1, Atp2c1, Cyb5a, Il17rb, Gpcpd1, Rnf128, Paip2,
Prkcsh, Lrriq3, Rab15, Cda, Pdia5, Egfr, Hsph1, Rab6b, Zfand6, Cdkn1b, 4930521O11Rik, Cd22, Grem2, Polr3h, Trappc4, Lnx1, Ache, Hsp90b1, Hmgb1, Abhd8, Serf1, Tm9sf5, Slc25a13, Sycp1-ps1, Stox2,
Trim2, Lbhd1, Ccdc28a, Csrnp2, Yipf5, Bnip3l, Tmem87b, Fam50b, Prl7a1, Xpo1, Tmed2, Bcap31, Saraf, Lyset, Csf1r, Dhps, Tbc1d9, Sumo2, Zfp977, Ankrd37, Gm2011, Gm9892, Gramd2b, Prl2c3, Gng5,
Arl8b, Zfp942, Ltb, Desi1, Gla, Rnf185, Ints4, Gpr156, Samd1, Rnf212, Dnaaf8, Cpxm1, Etaa1, BC003331, Gnpnat1, GM10718, Stxbp5, Prmt2, Prl2c2, Zfp994, Rfesd, mt-Atp6, Rab18, Fut8

Gene list: Gestational Intrauterine Predicts Cardiometabolic GSE112755 1
Study: GSE112755
